Organism: Mus musculus
Source: Enrichr library HDSigDB Mouse 2021
Set type: gene signatures collected for Huntington's disease research
Resource: https://www.hdinhd.org/

Genes (11):
Col5a1, Crym, Farp1, Fxyd2, Ighm, Igkc, Lin7a, Rbpms, Rnf157, Tnfrsf21, Xcl1

Gene list: Genes Up-Regulated In Friedreich Ataxia Markers In Lymphoblast Cells GSE5040
Study: GSE5040
